Silenced gene: ZNF66
Species: Homo sapiens
Database: CM4AI KOLF21J CRISPRi Gene Perturbation Atlas, Harmonizome

Up-regulated genes (212):
IMPG1, MBIP, CELF3, AQP8, MSANTD5, H2BC1, LY6L, RCL1, CXCL2, LDHC, OR52E5, CDKN3, C20orf144, SERPINB3, NTSR2, CMPK2, CNTNAP1, GPR4, OR52E4, LST1, MAGEB17, CEBPA, LILRA6, KRT28, CDK20,
KHDRBS3, ZSWIM4, ZNF75A, PUM1, CLCNKA, NR1I3, KCNF1, RNF113B, FAM3D, PLA2G4E, OSBPL5, ZNF831, OR2T8, NLRP4, PRH2, MTERF2, STRIT1, TSSK4, TLX2, SULT1B1, CLDN22, PITX1, P2RY6, SCGB1A1, GPR34,
DDHD1, HHLA2, GJD2, SRD5A2, MYOCOS, OR14A16, MUC6, COL19A1, CCL5, SMIM38, FUT2, RNF122, DMP1, TTC5, PALMD, ACP7, IL21R, TMIGD1, KRT72, PPFIA4, ZNF574, ARMCX5-GPRASP2, GRIN3B, APOL4, NT5C1B,
TMEM270, ENTHD1, CD300LF, PCDH8, PSMC4, TF, MEIKIN, CXorf58, GEMIN6, CLEC4D, LARP4, GARIN1A, DBH, KLK7, SOX30, CACNG3, GNAT1, ATP6V1B1, HCRTR1, SLC22A9, FAM9B, KLK11, CDON, HOMER2, BTNL9,
ADCY1, B3GALT2, RIIAD1, NXPE2, ATP2B3, MNX1, TBX1, PTGDR, FOLR2, DCDC2B, MFSD6L, ITPKB, ELOB, CIMIP4, RPS15, ALPG, PCDHGA7, TEKTIP1, LMNTD2, HS3ST6, POP7, TM4SF4, CRYM, ZNF800, LYPD5,
TRIM73, CPLX1, PPY, FAM177B, MITD1, AGPAT2, CCDC9B, CDC45, GRP, CLDN34, MAB21L4, ZNF132, CD34, PCDHGA12, GOLGA8M, TNFRSF19, EIF3D, SPINK9, BMP3, NANOS2, LRRC19, ACKR2, CIMIP7, DNAJC22, SMAD5,
TAS2R19, KCNE1, SLC12A3, SCRT1, MMP12, TBXT, MYH15, OTOR, VWC2, CFB, PXMP4, EVL, SLC26A8, MGP, PLCD4, TDRD10, PRRX1, LYSMD3, PKHD1, MINAR2, RBM23, BPIFC, SFTPB, PDCD1LG2, FAM161B,
PDYN, SNAI1, PIWIL1, ABCA9, GSC, GPRASP3, OTUB2, FBXO47, NPAS4, TIMD4, GPR37L1, TCEA2, ADH7, C10orf105, CITED1, RSPO3, ACSM1, RASD1, GNA12, GRAPL, AIPL1, MISP, RPL37A, CST4, NMUR1,
ACP4, SIRPB1, S100A1, MLC1, RPL6, PCDHGB4, PINLYP, PHOX2A, EIF3F, TIMM21, TMPRSS6, OTUD6A
